Gene set: BA-06-RE84_0.1uM
Species: Homo sapiens
Database: Harmonizome dataset NIBR DRUG-seq U2OS MoA Box Gene Expression Profiles
Description: Dose=0.1uM, 2-Oxo-1-phenacyl-4-[4-(thiophene-2-carbonyl)piperazin-1-yl]quinoline-3-carbonitrile, Macrophage Migration Inhibitory Factor (MIF) Inhibitors targeting MIF (Novartis, 21081936)
Link: https://pubchem.ncbi.nlm.nih.gov/compound/21081936
Set type: drug perturbation
Association: gene-drug perturbation associations by differential expression of gene following drug perturbation
Measurement: gene expression by RNA-seq

Increased expression (3):
- CSNK2B (casein kinase 2 beta)
- UBC (ubiquitin C)
- FAU (FAU ubiquitin like and ribosomal protein S30 fusion)

Decreased expression (7):
- SESN2 (sestrin 2)
- KRABD4 (KRAB domain containing 4)
- PARP6 (poly(ADP-ribose) polymerase family member 6)
- ZBTB5 (zinc finger and BTB domain containing 5)
- PRAME (PRAME nuclear receptor transcriptional regulator)
- TRIM8 (tripartite motif containing 8)
- CDK13 (cyclin dependent kinase 13)
